# CPC006 HCT116 6H-narciclasine-10.0

Organism: Homo sapiens
Source: Enrichr library LINCS L1000 Chem Pert
Set type: genes differentially expressed after treatment with a drug or compound
Resource: https://clue.io/

Up-regulated or higher (195):
ATP2B3 GRTP1 ARHGEF3 CSTF2T CLDN7 INHBE HFE DSG2 EN1 BTK ARID5B FAM174C KCNK1 PKP3 ZWINT LMCD1 ARHGAP35 EMC7 P4HA2 GTF3C5 CPS1 GPR107 ADH5 PPIL2 DPM2
ATP11B BGN PCM1 GALNS ABRAXAS2 SND1-IT1 HOXD1 ATPAF2 NPM1 CEP76 ODR4 ATP2A3 EGFR GABRB3 CENPF APEH DYSF OXA1L ZNF91 ADAMTS7 CCR9 FZD8 NOX4 ITPR1 JUN
CACNA1D HOMER2 FOXJ2 HEMK1 PWP1 SNX6 MPC2 GZMA UTP14A KIF5C GGA2 AQP1 HUNK CHCHD7 ANKRD6 SORBS3 HBB HAVCR1 SUB1 PPP6C GCFC2 DYRK2 CPD NABP1 CEP104
HOXA10 CCNC OGFRL1 ATP11A SMC1A CREB1 CARD8 FAM168B LINC00597 ATG9A BAP1 ANKRD17 ERAP1 SYK ART1 ARHGAP33 EPOR GREM2 SPACA9 BCL7C DUSP5 HAX1 TRIM13 AKR1B1 REX1BD
HCFC2 JPT2 EHD2 BATF CCL25 APOF ANGPTL2 H2BC4 REG1CP TAF1A MYNN UBQLN2 SPEN UBE2C RAB3GAP2 CETN1 ANKRD10 C11orf71 TBC1D1 PLCE1 HLA-C PHKB CA14 GARRE1 OSGIN1
EI24 ADCYAP1 CDK11A CXCR4 DGCR11 SZRD1 SLC35A1 B9D2 KCNF1 ODAD2 TLCD3A HSPG2 CAPN10 FGFBP1 FRY FZD3 CACNA1B LAP3 RNF167 POLR1C HNRNPH2 SH3BP5 BCLAF1 ZC3H7B DNAAF2
ATXN10 DPYSL3 DCTD EDA PRCP MATR3 GAPVD1 OGFOD3 CCND2 EDEM3 ECH1 HPRT1 NR1H2 NOS3 HNRNPA3 AK2 HNF4G C1orf116 FGF6 FOXC2 CAPZA2 CAB39 DYRK1B CCDC59 CALU
COPZ2 ADRA2A CFH ARHGEF2 RAD50 AMDHD2 INKA2 RAC2 ATAD3A GRIN2A CD44 TCP10L3 FDFT1 ATP2B1 ABO OXSR1 RTCB CHD8 DDX42 HNRNPAB

Down-regulated or lower (116):
- ABHD6 (abhydrolase domain containing 6, acylglycerol lipase)
- ACAA1 (acetyl-CoA acyltransferase 1)
- ACTL7A (actin like 7A)
- ADAM17 (ADAM metallopeptidase domain 17)
- ADO (2-aminoethanethiol dioxygenase)
- AFF1 (ALF transcription elongation factor 1)
- AKAP13 (A-kinase anchoring protein 13)
- ALDOA (aldolase, fructose-bisphosphate A)
- ALPG (alkaline phosphatase, germ cell)
- AMZ2 (archaelysin family metallopeptidase 2)
- ANAPC13 (anaphase promoting complex subunit 13)
- ANKRD46 (ankyrin repeat domain 46)
- AOAH (acyloxyacyl hydrolase)
- AOX1 (aldehyde oxidase 1)
- AP3S2 (adaptor related protein complex 3 subunit sigma 2)
- APOL5 (apolipoprotein L5)
- APOOL (apolipoprotein O like)
- ARHGAP25 (Rho GTPase activating protein 25)
- ATF4 (activating transcription factor 4)
- ATP5MG (ATP synthase membrane subunit g)
- ATP6V0A1 (ATPase H+ transporting V0 subunit a1)
- AUH (AU RNA binding methylglutaconyl-CoA hydratase)
- AURKA (aurora kinase A)
- BMAL1 (basic helix-loop-helix ARNT like 1)
- BPI (bactericidal permeability increasing protein)
- BRD4 (bromodomain containing 4)
- C2orf68 (chromosome 2 open reading frame 68)
- CASP3 (caspase 3)
- CASQ2 (calsequestrin 2)
- CD74 (CD74 molecule)
- CDC14A (cell division cycle 14A)
- CDK9 (cyclin dependent kinase 9)
- CENPC (centromere protein C)
- CEP85 (centrosomal protein 85)
- CETP (cholesteryl ester transfer protein)
- CLEC1B (C-type lectin domain family 1 member B)
- COL4A3 (collagen type IV alpha 3 chain)
- COPS2 (COP9 signalosome subunit 2)
- COPS8 (COP9 signalosome subunit 8)
- COPZ1 (coat protein complex I subunit zeta 1)
- CPOX (coproporphyrinogen oxidase)
- CREB1 (cAMP responsive element binding protein 1)
- CRISP3 (cysteine rich secretory protein 3)
- CRK (CRK proto-oncogene, adaptor protein)
- CRYBB1 (crystallin beta B1)
- CTNNA1 (catenin alpha 1)
- CTSE (cathepsin E)
- CUL3 (cullin 3)
- CYP1A1 (cytochrome P450 family 1 subfamily A member 1)
- CYP2A6 (cytochrome P450 family 2 subfamily A member 6)
- CYP2E1 (cytochrome P450 family 2 subfamily E member 1)
- CYP3A43 (cytochrome P450 family 3 subfamily A member 43)
- DBP (D-box binding PAR bZIP transcription factor)
- DBR1 (debranching RNA lariats 1)
- DCAF8 (DDB1 and CUL4 associated factor 8)
- DDX47 (DEAD-box helicase 47)
- DKC1 (dyskerin pseudouridine synthase 1)
- DNAJB1 (DnaJ heat shock protein family (Hsp40) member B1)
- DTNB (dystrobrevin beta)
- EPS8L2 (EPS8 signaling adaptor L2)
- FAM50A (family with sequence similarity 50 member A)
- FGFR3 (fibroblast growth factor receptor 3)
- FOXM1 (forkhead box M1)
- FRMPD4 (FERM and PDZ domain containing 4)
- GABRR2 (gamma-aminobutyric acid type A receptor subunit rho2)
- GALK2 (galactokinase 2)
- GJB5 (gap junction protein beta 5)
- GPX1 (glutathione peroxidase 1)
- GRID2 (glutamate ionotropic receptor delta type subunit 2)
- GTF2IRD1 (GTF2I repeat domain containing 1)
- GTF3A (general transcription factor IIIA)
- H2BC8 (H2B clustered histone 8)
- HAP1 (huntingtin associated protein 1)
- HBS1L (HBS1 like translational GTPase)
- IGF2R (insulin like growth factor 2 receptor)
- IGHM (immunoglobulin heavy constant mu)
- IKBKB (inhibitor of nuclear factor kappa B kinase subunit beta)
- IKBKE (inhibitor of nuclear factor kappa B kinase subunit epsilon)
- KANSL1L (KAT8 regulatory NSL complex subunit 1 like)
- KAZN (kazrin, periplakin interacting protein)
- KDSR (3-ketodihydrosphingosine reductase)
- LINC01565 (long independently transcribed non-coding RNA 1565)
- NGRN (neugrin, neurite outgrowth associated)
- NQO2 (N-ribosyldihydronicotinamide:quinone dehydrogenase 2)
- NTRK2 (neurotrophic receptor tyrosine kinase 2)
- NUS1P3 (NUS1 pseudogene 3)
- OGT (O-linked N-acetylglucosamine (GlcNAc) transferase)
- P2RY14 (purinergic receptor P2Y14)
- P2RY2 (purinergic receptor P2Y2)
- PLXNC1 (plexin C1)
- PPP1R14B (protein phosphatase 1 regulatory inhibitor subunit 14B)
- PRKACA (protein kinase cAMP-activated catalytic subunit alpha)
- PRKACB (protein kinase cAMP-activated catalytic subunit beta)
- PTPRCAP (protein tyrosine phosphatase receptor type C associated protein)
- PTPRK (protein tyrosine phosphatase receptor type K)
- QTRT2 (queuine tRNA-ribosyltransferase accessory subunit 2)
- RECK (reversion inducing cysteine rich protein with kazal motifs)
- REEP5 (receptor accessory protein 5)
- RFX5 (regulatory factor X5)
- RNMT (RNA guanine-7 methyltransferase)
- RPAP1 (RNA polymerase II associated protein 1)
- RPL18 (ribosomal protein L18)
- RPL39L (ribosomal protein L39 like)
- RRP8 (ribosomal RNA processing 8)
- RUVBL1 (RuvB like AAA ATPase 1)
- RXYLT1 (ribitol xylosyltransferase 1)
- SIKE1 (suppressor of IKBKE 1)
- SINHCAF (SIN3-HDAC complex associated factor)
- SKIC2 (SKI2 subunit of superkiller complex)
- SMNDC1 (survival motor neuron domain containing 1)
- SPINK2 (serine peptidase inhibitor Kazal type 2)
- TASOR (transcription activation suppressor)
- VCAN (versican)
- VIPAS39 (VPS33B interacting protein, apical-basolateral polarity regulator, spe-39 homolog)
- XK (X-linked Kx blood group antigen, Kell and VPS13A binding protein)
- YKT6 (YKT6 vesicular SNARE protein)
